Set: SA-101686
Species: Homo sapiens
Database: Enrichr library LINCS L1000 Chem Pert Consensus Sigs
Set type: genes differentially expressed after treatment with a drug or compound
Resource: https://maayanlab.cloud/sigcom-lincs/#/Download

Up-regulated or higher (247):
A2M, ABCB1, ABHD14A, ACP6, AGAP1, ALOX5AP, AMPD3, APOC2, ARHGDIB, ARHGEF12, AUTS2, AZU1, B4GALT5, BCAM, BCAT1, BDH2, BIRC5, BSG, CA12, CACNA2D2, CADM1, CALM3, CALML3, CALR, CAMK2N1,
CASD1, CD320, CD34, CD53, CD96, CDC20, CDCA3, CDCA4, CDK6, CEP57, CFB, CFI, CHEK1, CHI3L1, CLEC2B, CNN3, COG2, COL1A2, COL6A1, COL6A2, COPE, CPB1, CPM, CRYAB, CRYBG1,
CS, CSRP2, CST6, CST7, CTSA, CTSC, CTSG, CTSO, CTSZ, CX3CL1, CXCL14, DAB2, DACH1, DEPP1, DEPTOR, DNASE1L3, DNMT1, DPYD, EFNB2, ENPP2, EPHA3, ERGIC3, F3, FAM110B, FCGBP,
FEZ1, FNDC3B, FXYD2, FXYD5, GAL, GALNT6, GFAP, GLDC, GLS, GPM6B, GPX3, GRIA2, GZMB, HDGF, HEXA, HLA-B, HLA-C, HLA-DQA1, HMGB1, ICAM1, IFI27, IFITM1, IGFBP3, IGFBP6, IGLL1,
IL13RA2, IL17RB, IL2RB, IL2RG, IL7R, ITGA3, JADE2, JTB, JUNB, JUND, KCNJ15, KCTD12, KCTD5, KDELR1, KHDRBS3, KHSRP, KIF20A, KIT, KRT1, KRT14, KRT15, KRT17, KRT5, LCN2, LDHB,
LGALS3, LGALS3BP, LGALS8, LIMA1, LPL, LRRN3, LTF, LUM, MAL, MAN1C1, MAN2B1, MDK, MGLL, MKNK1, MMP9, MOXD1, MREG, MXRA5, NCSTN, NDRG1, NES, NRIP1, NUCB1, OBSL1, OGDHL,
OGFOD3, OS9, P4HTM, PAEP, PAK6, PARVB, PCK1, PCOLCE, PDE3B, PDGFD, PDGFRA, PDZK1, PDZK1IP1, PECR, PEG10, PFN2, PGGHG, PI3, PKM, PLAT, PLK1, PLPP3, PLTP, POLR2J, PPDPF,
PPL, PRDX2, PRKCSH, PRR5, PTCH1, PTN, PTPN7, RAB38, RBP1, RGL1, RGS3, RNASE1, S100A11, S100A2, S100A9, SCRG1, SDC4, SEMA3A, SF3A2, SF3B4, SH3BGRL3, SLA, SLC2A4RG, SLC4A4, SLCO2B1,
SLIT2, SMAGP, SMYD2, SNRPB, SNX7, SOX9, SPINK5, SSBP2, SSBP3, STAT3, STEAP3, STX18, TAGLN2, TECR, TGFB1, TKTL1, TLR4, TNC, TNFRSF1A, TNFSF10, TNIK, TNIP1, TNS3, TOP2A, TOX,
TPSAB1, TPSB2, TPX2, TRAF1, TRAF3IP2, TRPS1, TWIST1, TXNIP, UBE2C, VPS72, VWA1, VWA5A, WFDC2, WNT5B, ZFP36L2, ZIC1, ZNF22, ZNF266, ZNF395, ZNF468, ZNF580, ZNF91

Down-regulated or lower (244):
MICAL2, PPP3CA, COL10A1, MARCKS, TMEM123, PIR, COBL, STN1, MT1M, ZBTB18, ACKR3, HEPH, ANKRD6, SLC19A2, EPCAM, FXR1, DDX3Y, CST1, VCL, CNN1, SARAF, TBPL1, ST13, GTF2H5, CYFIP2,
CRK, RBFOX1, FOXJ3, CPS1, BCAS2, HBB, FABP4, ALOX5, MAPK1IP1L, PLXNC1, LGALS4, MYBPC1, AKAP12, CCP110, ATG3, PLN, RAB32, TPM1, FGF13, GCH1, PRKD1, GREB1, BDNF, TOB2, INHBA,
FKBP1B, MN1, NAMPT, ARPP19, ACOT9, ZSCAN31, F5, STEAP1, HMOX1, CACNA2D3, UQCRH, CITED2, GOLGA8A, SWAP70, ZDHHC11, LARP4, BIRC2, AEBP1, KYNU, GREM1, KDM5D, XPO1, SLC30A1, PSME4, PAN2,
FOSB, TXNRD1, CNIH1, NUAK1, TSC22D2, CELF1, ANXA3, DDT, ITGA6, ABCB6, SPINT2, ANXA10, LXN, ADSL, CLIC4, LSM8, HSPA6, ADAM23, CHSY1, ARHGAP6, LMO2, ACTG2, YAP1, MID1, FOXO1,
IDE, EPPK1, BACH2, CDKN1A, TSPAN8, WASHC4, WSB2, FN1, NR4A2, SMARCC1, UBE2B, CFAP20, CEACAM5, ZMYM2, SLC24A3, DCLK1, F2RL1, RPIA, JOSD1, MTUS1, HSPA1A, QPCT, PLK2, TXNL4A, CYP4B1,
COL5A2, SLC38A2, CTNNB1, AADAC, MRPS16, FILIP1L, CLDN1, RNF7, MRPL18, PCNP, SLC7A11, PDLIM5, TMEM158, RTN1, MMP12, G3BP2, HSPE1, PCP4, NUP58, RASSF2, FAM53C, KRT7, PTS, SYT1, PSCA,
SERPINB9, CD55, SHC1, SFRP4, SORBS1, TAP1, EIF5A, SYT17, MSH6, EIF3J, ADGRG6, GPR137B, SCUBE2, ZFPM2, MAP7, UPK1A, PDE10A, IGF1R, SVIL, TSPYL5, CALD1, DNAJB4, UBE2A, EIF1AY, RAB29,
LPP, ATP1A2, HHEX, WASF1, HIRA, HSPH1, TUBB2A, AREG, COL11A1, FGL2, S100P, DNAJC6, CIAPIN1, PAWR, MFAP3L, CCNG2, BASP1, SCD5, LYZ, PALLD, RABGGTB, DCK, HSD17B6, CD200, SH3BP4,
BSCL2, TAGLN, NUP93, CCT8, KRT18, ALCAM, MFAP5, GDF15, PRKACB, MMP11, EIF1B, TCP1, ATP2B1, CEACAM6, TSPAN6, SEC23A, CSGALNACT1, JAK2, DHRS2, RNF11, ECM2, CSRP1, CFD, HOXC6, ATP6V1D,
SLC6A14, NUP85, NTS, GPX2, ACTA2, SPOCK1, AXL, RPS4Y1, DPYSL2, BANK1, SGK1, HACD3, MYH10, TESC, SAMD4A, ERBIN, CXCL9, ATXN10, TSPYL1
